Gene list: CPC020 A549 6H-BRD-K77877933-10.0
Species: Homo sapiens
Database: Enrichr library LINCS L1000 Chem Pert
Set type: genes differentially expressed after treatment with a drug or compound
Resource: https://clue.io/

Up-regulated or higher (132):
ABCD3 ADCYAP1 ADH5 AK2 ALDH3A2 AMDHD2 AP2S1 APEH AQP1 ARHGAP35 ARID4B ARID5B ASGR2 ASMT ASRGL1 ATP1A1 ATP2B1 ATP2C1 ATP6V0C AURKA BCLAF1 BTF3P11 C5 CA14 CA4
CACNG5 CAPN10 CARMIL1 CASP10 CASP6 CCDC15 CCL25 CCNF CCR9 CD44 CDC27 CDH6 CENPS CEP76 CERS4 CFH CHD7 CHD8 CHKB CLDN7 CLEC16A CMPK1 COPZ2 CPNE3 DHRS2
DICER1 EDA2R EIF1AY EMC7 EN1 ERC2 FAIM FBXL12 FMO2 FOXC2 FRZB FUT3 GABRB3 GPC1 GPR22 GREM2 GZMA H4C4 HDAC6 HEMK1 HNF4G HOMER2 HSP90B1 ICAM1 IGHM
JPT2 JUN KRT16 L1CAM LAMB4 LAP3 MAP2K3 MELK MNAT1 MPC2 NABP1 NOL7 NOS3 NOTCH1 OPRM1 PGRMC1 PHGDH PHKB PLSCR4 PLXDC1 PLXNA1 PLXNB1 PLXND1 POLR3F RAD50
REG1CP RFC2 RFPL2 RFX1 RGS5 RNASEH2A RPL18 RPP38 SERPINB3 SIKE1 SLC22A1 SLC26A1 SLC27A3 SLC30A10 SLC38A6 SLC3A2 SMYD3 SOX11 SRC SRPK3 SSTR3 TAF1A TMT1A TRIB3 TRIM13
UBE2C UBQLN2 UTP14A XBP1 ZNF586 ZNF821 ZNF862

Down-regulated or lower (44):
ADCK2, ADRA1A, AHCYL2, ASS1, ATP2A3, ATXN2L, B3GALT2, BICD2, CAD, CCND3, CD93, CDC14A, CDK7, CHMP5, CSNK1G1, DNAJC15, DTNA, ECPAS, FAM234B, FN1, FOS, HAVCR1, HBS1L, IDS, IGHM,
ITGB4, KCNK5, KCNN2, KIAA0319L, NDUFS3, NPRL3, NRXN2, OXCT1, PPWD1, PTPN6, RAI14, RSU1, SYT5, TAF6, TAPBPL, TCF12, TFEB, ZXDB, ZXDC
